# Ferulic acid_SHP-77

Organism: Homo sapiens
Source: Harmonizome dataset Tahoe Therapeutics Tahoe 100M Perturbation Atlas
Set type: drug perturbation
Association: gene-drug perturbation associations by differential expression of gene following drug perturbation
Measurement: gene expression by RNA-seq

Ferulic acid perturbation in SHP-77 cell line (Tahoe Therapeutics)

Increased expression (100):
PDE10A, NDRG1, VEGFA, GRB10, HUWE1, TRIO, GBE1, MYH9, VGF, CHD7, SMOC1, ADARB2, NUMA1, DTNA, RNASE12, CACNA1D, FAM13A, UBR5, GPC6, HIVEP2, MBNL2, EEF2, MACF1, MPRIP, FAT1,
PLOD2, RORA, CAMK1D, SMC1A, CA8, ROBO1, PPP6R3, AFF1, ESRRG, SPTBN1, BHLHE40, IQSEC1, ERRFI1, DENND1A, TENM1, MSI2, PELI2, CCNY, CADM1, RPL3, NEDD4L, DYRK1A, HNRNPA1, SRRM2, SREBF2,
PITPNM2, ZNF292, APP, SPAG5, NUP58, PDE4B, REV3L, TPM3, MED13L, TSPYL2, NCOR2, IQGAP3, NONO, JAM3, PSD3, RAD51B, EYA2, RPTOR, PRPF8, CHST11, SLC6A6, NCKAP5, COPA, RPH3AL, NBAS,
CDK5RAP2, SERGEF, EGLN3, DIP2C, MSN, GSE1, ELL2, MKI67, AHDC1, RIMBP2, FNDC3B, MRPS6, ZNF407, MYO1B, PIAS2, PDIA6, RAD23B, SNRNP200, RERE, UBA6, SET, CAMTA1, FKBP9, CHGB, SPTAN1

Decreased expression (100):
- PTMA (prothymosin alpha)
- MT2A (metallothionein 2A)
- GAPDH (glyceraldehyde-3-phosphate dehydrogenase)
- HSP90AA1 (heat shock protein 90 alpha family class A member 1)
- FTL (ferritin light chain)
- RPS21 (ribosomal protein S21)
- CALCA (calcitonin related polypeptide alpha)
- RPLP1 (ribosomal protein lateral stalk subunit P1)
- RPS6 (ribosomal protein S6)
- RPL26 (ribosomal protein L26)
- HSPA5 (heat shock protein family A (Hsp70) member 5)
- IFI6 (interferon alpha inducible protein 6)
- RIMS2 (regulating synaptic membrane exocytosis 2)
- RPS16 (ribosomal protein S16)
- S100A9 (S100 calcium binding protein A9)
- SLC7A2 (solute carrier family 7 member 2)
- RPL37 (ribosomal protein L37)
- STAT1 (signal transducer and activator of transcription 1)
- ATP5F1E (ATP synthase F1 subunit epsilon)
- RPS8 (ribosomal protein S8)
- RPS19 (ribosomal protein S19)
- ISG15 (ISG15 ubiquitin like modifier)
- GNAS (GNAS complex locus)
- RPL8 (ribosomal protein L8)
- TMSB10 (thymosin beta 10)
- RPL32 (ribosomal protein L32)
- IGFBP2 (insulin like growth factor binding protein 2)
- UQCRB (ubiquinol-cytochrome c reductase binding protein)
- RPL12 (ribosomal protein L12)
- SNTG1 (syntrophin gamma 1)
- NUCKS1 (nuclear casein kinase and cyclin dependent kinase substrate 1)
- RPS3 (ribosomal protein S3)
- PSMA7 (proteasome 20S subunit alpha 7)
- UBB (ubiquitin B)
- TPT1 (tumor protein, translationally-controlled 1)
- RPL35 (ribosomal protein L35)
- RPL34 (ribosomal protein L34)
- GRIK1 (glutamate ionotropic receptor kainate type subunit 1)
- RBM25 (RNA binding motif protein 25)
- RPS25 (ribosomal protein S25)
- MDGA2 (MAM domain containing glycosylphosphatidylinositol anchor 2)
- DEK (DEK proto-oncogene)
- RPS5 (ribosomal protein S5)
- RPL36AL (ribosomal protein L36a like)
- RPL36 (ribosomal protein L36)
- KPNB1 (karyopherin subunit beta 1)
- ARL6IP1 (ARL6 interacting reticulophagy regulator 1)
- RPL23 (ribosomal protein L23)
- CHCHD2 (coiled-coil-helix-coiled-coil-helix domain containing 2)
- RPL38 (ribosomal protein L38)
- RPLP2 (ribosomal protein lateral stalk subunit P2)
- COX4I1 (cytochrome c oxidase subunit 4I1)
- RPL31 (ribosomal protein L31)
- RPL19 (ribosomal protein L19)
- HSP90B1 (heat shock protein 90 beta family member 1)
- TAX1BP1 (Tax1 binding protein 1)
- RPS24 (ribosomal protein S24)
- PTCHD4 (patched domain containing 4)
- RPS29 (ribosomal protein S29)
- STC1 (stanniocalcin 1)
- RPL5 (ribosomal protein L5)
- RPL35A (ribosomal protein L35a)
- RPS11 (ribosomal protein S11)
- PDE4D (phosphodiesterase 4D)
- ACTG1 (actin gamma 1)
- RPS27A (ribosomal protein S27a)
- TXNRD1 (thioredoxin reductase 1)
- HMGB1 (high mobility group box 1)
- CALM1 (calmodulin 1)
- RPL7A (ribosomal protein L7a)
- COXFA4 (cytochrome c oxidase associated subunit FA4)
- RPLP0 (ribosomal protein lateral stalk subunit P0)
- EIF1 (eukaryotic translation initiation factor 1)
- MT1X (metallothionein 1X)
- INHBA (inhibin subunit beta A)
- NAP1L1 (nucleosome assembly protein 1 like 1)
- TUBA1B (tubulin alpha 1b)
- EIF2AK2 (eukaryotic translation initiation factor 2 alpha kinase 2)
- COX6A1 (cytochrome c oxidase subunit 6A1)
- RPL37A (ribosomal protein L37a)
- PNISR (PNN interacting serine and arginine rich protein)
- SOX4 (SRY-box transcription factor 4)
- TRIM9 (tripartite motif containing 9)
- EIF5B (eukaryotic translation initiation factor 5B)
- CHGA (chromogranin A)
- RPL11 (ribosomal protein L11)
- PARP14 (poly(ADP-ribose) polymerase family member 14)
- RPL36A (ribosomal protein L36a)
- NOVA1 (NOVA alternative splicing regulator 1)
- RPS23 (ribosomal protein S23)
- PNRC1 (proline rich nuclear receptor coactivator 1)
- EIF4A1 (eukaryotic translation initiation factor 4A1)
- KHDRBS1 (KH RNA binding domain containing, signal transduction associated 1)
- NSD3 (nuclear receptor binding SET domain protein 3)
- RPL7 (ribosomal protein L7)
- RPL28 (ribosomal protein L28)
- PHF14 (PHD finger protein 14)
- RPS27 (ribosomal protein S27)
- RPS20 (ribosomal protein S20)
- STXBP5L (syntaxin binding protein 5L)
